Organism: Homo sapiens
Source: Harmonizome dataset GEO Signatures of Differentially Expressed Genes for Viral Infections
Set type: virus perturbation
Association: gene-virus associations by differential expression of gene following viral infection
Measurement: gene expression by microarray

Increased expression (300):
THAP7-AS1, ZNF436-AS1, CASTOR3P, SST, RLIM, GALNT5, SMAD7, ASB13, LYPD2, METTL3, KIF2C, FERMT1, TSPEAR, ZSWIM3, TFAP2A, ZYG11A, ADPRH, MYO1G, OLFML3, MIR9-2HG, LRCH3, PKD2L2, PIANP, LINC00467, DHCR24,
SORD, SOX14, HOXA9, ENTPD6, MAGEF1, MSN, KHDC4, ZNF383, BAGE, COL1A2, KLC4, ZNF69, ADRA1B, CDKN1B, VNN3P, LOC100507663, ZC3H12A, RTL3, RBM19, ZNF740, USP2, USH1C, RBM5, SMG1, PNPT1,
HOXA10, ENPP3, SEC31A, SLC9B2, FLJ38668, COL3A1, ZNF772, AZGP1, ZNF57, UBE2V1, POM121L10P, CEACAM6, AP5Z1, HNRNPUL1, ZNF696, MLPH, HCG27, SLC30A2, CEMP1, TDH, ARL8B, DSEL, SLC25A3P1, ZNF580, AMD1,
BMP6, EFS, POLE, SHOX, FNDC7, IPO9, FKBP1A, HFE, TMEM169, ZBP1, ZNF195, RALBP1, DENND10, IREB2, KIRREL3, OR2T8, ANKRD36C, OAF, CLCN6, TPM4, PLA2G2F, UBE4A, OTX1, EDC4, HERC2P4,
LIG3, NGEF, UBR7, RIT2, PISD, MC4R, RNF123, ECRG4, CETP, SLC26A2, GCNA, NCDN, MAPKAPK3, FASN, BLTP3A, EVI2B, LINC00303, NLRP9, LOC100506699, CLK3, GEMIN5, C20orf203, ZNF567, ZNF250, CH25H,
LOC399900, LRRC37A4P, LOC100287590, SPTBN5, OR2W3, PKM, LINS1, PCDH8, GHR, ERMN, KIAA1652, SGPL1, STMN4, MEP1A, CCDC141, CALHM1, SPDYE8, INPP5K, GRXCR1, FLJ25758, ZFHX4-AS1, ITGA8, ARMH4, MAP3K15, ZNF8,
GRAP, COL6A2, TENM2, VSTM4, HJV, CDY2A, SEMG1, XRCC2, ZSCAN1, ZCCHC17, HEY2, LOC100133050, CNBP, GDPD2, ITGB3, ZNF555, PPP4R1, HES1, PROX1, TEKT2, ZNF20, LOC374890, STK39, FAM86B3P, EFCAB6,
CHRNA3, PFDN1, SERTAD2, AMELY, COLEC10, POLR3E, PDE6C, ST6GALNAC6, PABPC4L, TMEM74B, MLST8, LEFTY2, UBAP2L, LOC151174, NBPF10, CXCL13, TCTA, TEX35, RASSF4, DHX34, MMS19, ADIPOQ, AVL9, ZNF500, RPL32P3,
NIPSNAP1, GSTA5, IFNA21, CXXC5, NFKBID, RASGEF1B, JRK, FGF1, SPACDR, CBLN2, DPPA3, PTPRH, LCAT, PTPRO, KIAA1755, EBF1, TMC5, CELF5, ALDH3A2, NFX1, BLCAP, SREBF2, PRLR, TMC2, PKD2,
FAM169BP, SLC34A1, TAF4B, SAMD5, CYP2D6, PALS1, TNS2, CDKL1, DNAH17, WDR82, SPANXA1, ZNF572, ZNF354C, PRR14L, SPANXD, GPR135, EIF3F, KIAA0087, CRCP, MOK, TBC1D2, KCNJ2-AS1, FRRS1, SLC2A10, MSLN,
ARL16, DLGAP1-AS2, KCNE1, OR7E91P, PDE6H, ALDOAP2, ZNF12, HOMER2, ANGPTL7, MYL11, ALDH3B1, KCNK17, DUSP12, NRIP3, SP1, CASP16P, GMEB2, PFKFB1, TCP11, KCNC2, DNMBP, THBS3, TAPBP, DSCAML1, BPIFB6,
RTL10, CSDE1, SUPT5H, ARMCX4, LOC100996385, MYOM3, LOC645513, KIR2DS4, FAM81B, SMPD4, AK8, SLC38A12, PRDM15, NBEAL2, SLC35E3, GATA5, MCTS1, NF2, PER1, TREH, LDHA, EGLN1, WASL, ANP32B, ADAM18

Decreased expression (300):
ABCA6, SETMAR, DMRTC2, AP5M1, MORC2-AS1, HIGD1A, KANSL1, STK3, ACTR6, SLC19A2, ZMIZ1, PPP2R5C, NAA30, PAX6, MAGOH, GNG3, TECPR2, GIT2, LOC100131929, BEAN1, TMEM150C, RUBCN, EIF2S1, NXT2, PARG,
RABL2A, SGPP1, RBM45, GNG10, MAP3K1, MARS2, PACRGL, UNC5B, RNF128, AFG2A, NBR2, ADAM10, ZPLD1, SMAD4, LILRB2, TANK, RTCA, SYT12, MOB3C, RBM33, TPMT, CRLF3, MECP2, KRCC1, MASP1,
MEOX2, RCN1, PPHLN1, FGF14, IFT70A, PPP6C, DCAF12L1, CYP2C8, PARP11, CASD1, ZACN, SALL2, FZD6, MGAT5B, GTF2F2, ARID5B, SLAIN1, STON2, CALB1, TGFA, METTL21A, CORO2A, SIPA1L3, DNAJB5, FMO2,
FABP2, UNC5C, FIGNL1, SUFU, ELAC1, C9orf40, UTP25, CLEC7A, AP3S1, NKIRAS1, KCNK5, TCEAL8, SEC14L5, NRAP, CCNB2, MBOAT1, FRK, NDUFAF4, PPM1D, GSKIP, DNAJB4, PLCH1, EIF4E3, DPY19L1, SPATA3,
CITED1, ERP44, BMPR1A, LINC03122, PIGN, EEF1E1, UBTD2, TSC22D2, COG6, DIPK2A, SGCE, KLF12, EIF4ENIF1, TSNAX, GMCL1, STAM2, DDX50, TTTY7, FBLN1, LEPR, BBIP1, KCNV1, ITGAV, INTS6, GPR37,
PDCL3, ZC3H10, NUFIP1, RBBP5, EYA3, SLC46A3, NSMCE3, SH3YL1, COL1A1, KREMEN1, ATP2B4, CA5BP1, RNF11, SHOX2, FGG, RWDD4, RSPO1, ACSM5, LIAT1, EAPP, CARD16, LMBRD1, YTHDF3, TMEM150A, FAM199X,
DPYSL2, NMD3, TFEC, NPY5R, RHBDD1, ARL14EP, CLEC4C, MBP, CD180, MYB, CCDC121, SRSF10, RASL11B, DNMT3B, CCL26, TMED2, ACE2, PFDN2, DPH5, RAD51B, MRPL51, RAN, KBTBD8, RPL38, FRMPD2,
SAMD8, SF1, RAP2A, SOCS5, PIGA, FAM221A, OXNAD1, MIOS, CCDC110, ANKS1B, ZNF573, KDM6A, SLC16A10, STYX, ERAS, PARP1, SESN3, CAMKMT, OGFRL1, SCG5, MPZL2, YEATS2, OXSR1, DUSP23, CISD2,
SOX9, KANSL1L, PAM, SLC16A9, SLC9D1, SESN1, MYL9, LOC93463, MED30, DNAJC16, ATF7, COMMD2, LILRB5, LCORL, SNURF, CALM1, SYNE3, OGFOD3, FZD1, TOR1B, KDM1B, IRF2, GNGT1, TMA16, IMPA1,
EEF2K, USF1, IFIT5, MIR924HG, ZBTB2, ZNF24, CYP4Z1, ZNF354A, PRELID2, RALGAPA2, GTF2A2, CBR4, SLC4A4, ZNF639, ARHGAP24, HBP1, CNOT7, RPL26, SASH1, GLMP, ZDHHC5, STRAP, MTF1, EDDM3A, LRP12,
ZNF568, LDB2, RIOK2, PDP2, TMEM38B, TRIM9, NCBP1, GUCY1B1, DBX2, FGF20, AASDH, CLP1, SYTL4, PDCL2, BET1, TACC2, CNOT4, NCBP2, RHOJ, SRSF12, ERI1, NR3C2, COBLL1, UBE2H, SNX6,
SHLD1, ARHGEF12, CHD7, LRRC9, C4orf36, ZC4H2, KARS1, PAG1, ATP9B, ABRAXAS1, ZNF706, CPEB3, DHX33, SYN3, DTD2, SPEN, SATB2, BORA, TIAM2, PIGK, XAGE-4, COL21A1, LOC100131170, GRIP1, CXCL9

Gene set: cSARS Bat SRBD_0Hour_None_GSE37827
Study: GSE37827
Link: http://www.ncbi.nlm.nih.gov/geo/query/acc.cgi?acc=GSE37827
